# CRCGN014_HEPG2_3H:H13

Organism: Homo sapiens
Source: Harmonizome dataset Carcinogenome Chemical Perturbation Carcinogenicity Signatures
Set type: small molecule perturbation
Association: gene-small molecule perturbation associations by differential expression of gene following small molecule perturbation
Measurement: gene expression by L1000 assay

endosulfan 40.0 um perturbation at 3 h in HEPG2 (Carcinogenome)

Increased expression (108):
DDIT4, HERC6, NFKBIA, EGR1, CXCL2, UBQLN2, IER3, HSPA1A, MYC, ZFP36, JUN, FOSL1, TRIB1, FOS, RELB, TRIB3, SKIC8, H2BC12, P4HTM, IER2, TCFL5, TREM1, LPAR2, SQSTM1, INPP4B,
DUSP6, HMGCR, NFKB1, MX1, ICAM1, PRR15L, KIFBP, LOC102724023, LOC128125814, TIMM22, CCL2, HYOU1, CYCS, PPP2R2A, FOSB, OAS2, CCNE2, CFLAR, EGR3, BHLHE40, ID2, RGS2, ABCC5, IL4R, INPP1,
ATF3, STX5, RFC2, CSK, SCRN1, IFI44L, RIPK4, CHD1, IFIT1, FHL2, ISG15, LYN, SSBP2, PAMR1, DUSP8, DNAJB1, CEBPZ, MKLN1, C2CD2, GSTZ1, NPDC1, NR4A1, ANO1, EGF, CHEK2,
PHLDA2, BTG2, RHBDF1, GPATCH8, BACE1, MX2, PPP1R15A, KLF2, HERC5, HSPA1B, CDK19, OAS3, HTR2B, ANKRA2, ZNF93, MNT, UBE2H, FAM13A, ARMCX3, GADD45B, TRAF4, DNAJC1, KLF7, TMSB15B, RSAD2,
RLF, BCKDHA, IRF7, SAR1B, COMMD10, RBM15B, NCK1, CDKL3

Decreased expression (103):
FASTKD5, ABCB6, IARS2, BLCAP, CASP7, CCNB2, IDH1, THAP11, MAPK13, POLR2I, GET1, B4GAT1, MRPS16, SLC35F2, HSD17B11, TLR4, DERA, LDHD, TM9SF2, MAT2A, ST6GALNAC2, CDC20, KHDC4, ETFB, COG7,
LBR, PARP1, PROS1, TBCB, PSRC1, SLC2A6, PCBD1, SUPV3L1, NAGPA, NR2F6, STUB1, POLR1A, PGAM4, PLEKHJ1, PLOD3, NUP85, PLCB3, EDC4, ELAC2, DPH2, TXLNA, NT5DC2, CST7, ACAA1, LMO7,
GPATCH1, SAMM50, SLC30A10, ANXA7, GLOD4, TXNDC9, CEP131, COA4, DNAJC9, CRYZ, FASTKD1, ERBB2, NLRP2B, THAP12, CLEC10A, OXLD1, PCYT2, TMEM94, FN1, VPS26A, MYBL2, PSME2, DNM1L, ZSCAN5A, TLCD3A,
CTSW, DNMT1, FGFR4, TEDC2, MOGS, UQCR10, CCL15, TM7SF3, OXA1L, TSR3, ALG12, AGBL5, RPIA, GTF2H4, TRMT61B, GPAA1, TUBAL3, SLC5A6, TOP2A, NCF1, UGDH, PALB2, PYCR3, PIP4K2B, STK25,
TXNRD1, TNNI2, TNNT3
